Organism: Homo sapiens
Source: Harmonizome dataset CM4AI KOLF21J CRISPRi Gene Perturbation Atlas
Set type: gene perturbation
Association: gene-gene perturbation associations by differential expression of gene A following perturbation of gene B
Measurement: gene expression by RNA-seq

Increased expression (58):
NCOA2, PHRF1, KIF15, SERTAD2, PALM, ANGEL1, DHRS1, MRPS35, SCAPER, ATP8B1, FBXO9, PUS7L, CUL4B, SPAG16, MTCL3, AUNIP, DEPDC5, TRABD, PAN2, STON2, MLXIPL, EFCAB11, GPHRB, KIF16B, CAMK2D,
TMEM163, TMEM67, ARNT2, KLF7, CHODL, ZNF106, DNAJC15, SLC25A36, SEPHS2, MFF, SRP72, TTBK2, CMC1, KHDRBS2, PACS2, HCFC1, APPBP2, ZNF445, DHRS11, ITGA2B, GIT2, PHAF1, CDK18, RAB11FIP3, PRPF3,
KLC4, FXR2, NUDT6, TNFAIP8L2-SCNM1, KCTD20, STX7, FERRY3, LSAMP

Decreased expression (72):
- PPHLN1 (periphilin 1)
- FSTL1 (follistatin like 1)
- ATP6V0B (ATPase H+ transporting V0 subunit b)
- ITGB3BP (integrin subunit beta 3 binding protein)
- CYSTM1 (cysteine rich transmembrane module containing 1)
- PIP4K2A (phosphatidylinositol-5-phosphate 4-kinase type 2 alpha)
- B3GALT1 (beta-1,3-galactosyltransferase 1)
- HIBADH (3-hydroxyisobutyrate dehydrogenase)
- PSMC6 (proteasome 26S subunit, ATPase 6)
- BUD31 (BUD31 spliceosome associated protein)
- RALGAPB (Ral GTPase activating protein non-catalytic subunit beta)
- ESD (esterase D)
- ANKIB1 (ankyrin repeat and IBR domain containing 1)
- DNAJC24 (DnaJ heat shock protein family (Hsp40) member C24)
- REEP3 (receptor accessory protein 3)
- ALPL (alkaline phosphatase, biomineralization associated)
- TMEM106C (transmembrane protein 106C)
- IDO1 (indoleamine 2,3-dioxygenase 1)
- OFD1 (OFD1 centriole and centriolar satellite protein)
- BCLAF1 (BCL2 associated transcription factor 1)
- GMNN (geminin DNA replication inhibitor)
- SNRNP40 (small nuclear ribonucleoprotein U5 subunit 40)
- IRF2BPL (interferon regulatory factor 2 binding protein like)
- RAB1A (RAB1A, member RAS oncogene family)
- EHBP1 (EH domain binding protein 1)
- TBC1D16 (TBC1 domain family member 16)
- CNIH4 (cornichon family member 4)
- GAPVD1 (GTPase activating protein and VPS9 domains 1)
- PJA2 (praja ring finger ubiquitin ligase 2)
- SUPT6H (SPT6 homolog, histone chaperone and transcription elongation factor)
- DDX42 (DEAD-box helicase 42)
- UNC13A (unc-13 homolog A)
- DIPK2A (divergent protein kinase domain 2A)
- GHITM (growth hormone inducible transmembrane protein)
- TENT2 (terminal nucleotidyltransferase 2)
- SCHIP1 (schwannomin interacting protein 1)
- ACSL4 (acyl-CoA synthetase long chain family member 4)
- NDC80 (NDC80 kinetochore complex component)
- COA8 (cytochrome c oxidase assembly factor 8)
- LSM12 (LSM12 homolog)
- STK24 (serine/threonine kinase 24)
- CHTOP (chromatin target of PRMT1)
- TUBB6 (tubulin beta 6 class V)
- PSMD13 (proteasome 26S subunit, non-ATPase 13)
- ASXL2 (ASXL transcriptional regulator 2)
- SBK1 (SH3 domain binding kinase 1)
- MAPK9 (mitogen-activated protein kinase 9)
- RAB5C (RAB5C, member RAS oncogene family)
- FAM193B (family with sequence similarity 193 member B)
- STOX2 (storkhead box 2)
- ATAD1 (ATPase family AAA domain containing 1)
- CAMTA1 (calmodulin binding transcription activator 1)
- KPNA3 (karyopherin subunit alpha 3)
- PSMD3 (proteasome 26S subunit, non-ATPase 3)
- VPS51 (VPS51 subunit of GARP complex)
- SYF2 (SYF2 pre-mRNA splicing factor)
- MED6 (mediator complex subunit 6)
- DGKE (diacylglycerol kinase epsilon)
- SMAD4 (SMAD family member 4)
- NDUFA1 (NADH:ubiquinone oxidoreductase subunit A1)
- SNRNP25 (small nuclear ribonucleoprotein U11/U12 subunit 25)
- IGBP1 (immunoglobulin binding protein 1)
- CRK (CRK proto-oncogene, adaptor protein)
- RGS7 (regulator of G protein signaling 7)
- TTC4 (tetratricopeptide repeat domain 4)
- FAM13B (family with sequence similarity 13 member B)
- CLU (clusterin)
- PHPT1 (phosphohistidine phosphatase 1)
- GABBR1 (gamma-aminobutyric acid type B receptor subunit 1)
- PPP2R2B (protein phosphatase 2 regulatory subunit Bbeta)
- EIF2AK1 (eukaryotic translation initiation factor 2 alpha kinase 1)
- CDH3 (cadherin 3)

Gene list: POLA2
polymerase (DNA directed), alpha 2, accessory subunit.  (NCBI Entrez Gene Database, 23649)
